# VPREB1

Organism: Homo sapiens
Source: Harmonizome dataset LINCS L1000 CMAP CRISPR Knockout Consensus Signatures
Set type: gene perturbation
Association: gene-gene associations by differential expression of gene A following perturbation of gene B
Measurement: gene expression by L1000 assay

pre-B lymphocyte 1. The protein encoded by this gene belongs to the immunoglobulin superfamily and is expressed selectively at the early stages of B cell development, namely, in proB and early preB cells. This gene encodes the iota polypeptide chain that is associated with the Ig-mu chain to form a molecular complex which is expressed on the surface of pre-B cells. The complex is thought to regulate Ig gene rearrangements in the early steps of B-cell differentiation. Alternative splicing results in multiple transcript variants. [provided by RefSeq, Jan 2015] (NCBI Entrez Gene Database, 7441)

Increased expression (250):
LTF, XIC, ZDHHC6, GAPDH, GABRP, LGALS13, DPYD, CSTA, JCHAIN, CDC42EP3, SNCA, SLC6A8, CTNND1, PDCD4, LPAR6, WFDC2, ARNT2, FZD6, NRGN, RPS5, CCL5, CHRDL1, TM9SF3, SUSD4, PRKACB,
TNFSF10, GLOD4, P3H2, TIMM22, SLC35A3, TMEM45A, MSLN, SMC1A, GPNMB, VTCN1, ID1, ABHD10, LYZ, CETN2, PRKCA, LTA4H, MMP7, SOAT1, GLB1L2, MATN2, NIBAN1, KRT5, SERPINA1, TARP, MT1E,
MUC5AC, SCGB1A1, ARHGEF3, ACP3, AKR7A2, GTPBP8, KCNJ16, RAD51C, DYRK4, ORC1, ALOX5, SCN3A, G3BP1, PAK1, HS3ST1, ZFP36L2, HBB, EXOSC4, CXCL12, M6PR, SUB1, SPAG16, DUOX2, CD48, CADPS2,
SERBP1, RGS10, GNPTAB, CDH1, OBSL1, DCXR, CREB3L2, CEP15, DHCR24, CCR2, MINPP1, SLC5A6, CEP55, ARG2, HYOU1, PPP2R3A, RAD54B, ARHGAP6, CRYBG1, EFHC2, HOXA5, RGS4, RPS17, FABP7, CCNE2,
GLUD1, UNC119B, LGALS2, OAT, FCER1A, HCRT, IFT52, SUCLG2, KIF11, CAPG, CLDN8, WNT5A, PDE4B, SRGN, UBE2N, FBXO11, AGPAT5, HSPA8, NQO1, RRM1, CPOX, PCLO, MEIS2, IMPDH2, TAL1,
CX3CR1, MT1F, RLIG1, PYCARD, PLA2G4A, CCK, GOLPH3L, TCEAL2, DLGAP5, CHP1, KCTD12, TXNDC9, GDI2, ARHGAP15, IFT46, SFRP1, KRT15, ARL3, SEC23IP, MSMB, RANBP1, FAM234B, ARMCX2, SESN1, GATA3,
MIA, PPP1R3C, CTSE, H2AZ2, ZBED8, SOSTDC1, NTRK2, NME5, ELOVL6, ERI2, ACAT2, GIMAP6, DIRAS3, GYPC, ATP6V0E2, LST1, MSH2, ORC5, WT1, NR2F2, DENND1B, CMPK1, SPC25, NIPSNAP2, EIF5A,
RAB21, CLEC10A, NEBL, TMEM158, VLDLR, SHOC2, TNIK, GSDME, CRNKL1, PDE8B, CHIT1, RAD51AP1, OXCT1, PRDX3, NPM3, GALNT3, ITGB7, HBD, ORC4, PLK1, TRIP13, GRAMD1C, IL2RG, NCAPD3, EIF4E,
SMARCA2, VWA5A, VBP1, TTC19, OIP5, FBXO5, TNFSF13B, EOGT, NANS, PHB2, CD74, SHCBP1, ALDH3B2, OLFM4, ERLIN2, C1orf115, KIF15, HS3ST3A1, CYP1B1, RBM38, TGFB1, NKG7, ADD3, RTN1, THAP10,
BBOX1, CCT4, CX3CL1, PTN, KIF20A, NUDT4, TSPAN1, HMBS, DAZAP2, PHLPP2, BTBD1, POLE2, RBMX, TMX1, FTO, TRMT5, HMGN2, RAP1A, CA9, CNOT8, PDZK1IP1, MAOB, GALNT14, LGALS3, RARRES1

Decreased expression (250):
RPS4Y1, NEAT1, MAP7, IFI6, CXCL8, ISG15, ACKR3, IFI27, AREG, CEACAM6, MRPS16, WSB1, HSPB8, SYNGR3, CCNA2, POLG2, CRK, NRCAM, GUSBP3, SCD5, KDM5D, KLF6, SERPING1, TENT5A, APOLD1,
ATF3, NBPF10, SFN, TIMP3, HMOX1, RAMP1, S100P, COMP, CEACAM5, SPINK1, TGFBI, EIF1AY, KLK11, PLPP1, HTATIP2, ECM1, TOX3, TSC22D2, CLU, C1S, INHBA, MVP, CD99, IRS2, DDX3Y,
CXCL5, LAMB2, PALLD, SLC16A6, KLK10, CDKN1A, SERPINB5, TNFAIP2, ZNF281, COL15A1, FBLN2, AKR1C2, SNAI2, LGR5, CYP26B1, MYO1B, ASS1, IFI44L, NFKBIA, DNMT3A, DYNLL1, MCOLN1, SPATS2L, SLC7A11, TPBG,
ZKSCAN1, PNN, COL11A1, COL5A1, ANKRD11, IL6, SQSTM1, GGH, GLUL, COL5A2, MCM2, CASP2, PMAIP1, KLHL24, GLA, IRS1, SSX1, BRD4, ABCC3, CCNG2, BIK, ACOT13, MARCKS, CXCL10, INHBB,
LRRFIP1, BAG2, SEPTIN4, MAB21L2, EMP1, CDO1, HEBP2, AOPEP, KRT23, MMD, SLC12A2, DSP, PHLDA1, ACADVL, LGALS4, OLFML2B, OAS1, RTL8C, ISLR, CEBPB, ZNF423, CLEC3B, H2BC12, ELN, RHOBTB3,
CTSA, CP, PLAAT3, CDH17, TAC1, ACTN4, PDK4, CPM, XAF1, CRISPLD2, HOPX, NID2, H1-2, TRH, OAS3, TCIM, IER5, TBCA, IFIT1, UGT2B4, CBX1, LIF, ZIC1, TPD52, CEL,
PLAU, IGF2BP3, TFF3, JUP, DOCK9, TNIP1, CDK5RAP3, SETD5, CDH11, IRF7, GAS6, CCNB1, LAMB3, BTG1, NT5E, BRD2, MMP3, LAMA2, KLF9, PCK1, CYTH1, DUSP4, SSH3, EZR, THBS4,
CCNL2, RFTN1, LOXL2, DST, SLC20A1, RGS16, NPC1, MGLL, DACT1, KLF5, ARHGEF40, FSTL1, GTF2H2B, SNX11, BHMT2, MIR22HG, KLF13, CST1, ZBTB10, SERPINB1, HNRNPL, ATP1B1, PCOLCE, FNDC3B, SPRR2B,
PERP, TTR, OXSR1, DYNC1H1, S100A2, SAMD4A, DAAM2, COL4A1, HSP90AA1, VCL, SLC2A6, GNG11, CTSL, MNT, ANKRD28, EVA1B, RGCC, PRSS3, SKIC2, SPRY2, CALB1, TUBB2A, LEF1, ITPK1, DUSP6,
MAGEA3, CDA, ABCG1, AKR1C1, S100A7, KLF7, USP32P2, AGR2, SPRR1A, KLC1, MPC2, PHLDA2, SOX4, FADS3, CHMP2A, ZFHX4, CUX1, H2BC5, CES3, TARS1, FN1, IGFBP2, NPIPA1, RSRC1, TBC1D8

Link: https://ncbi.nlm.nih.gov/gene/7441
